# CRCGN010_HEPG2_24H:G02

Organism: Homo sapiens
Source: Harmonizome dataset Carcinogenome Chemical Perturbation Carcinogenicity Signatures
Set type: small molecule perturbation
Association: gene-small molecule perturbation associations by differential expression of gene following small molecule perturbation
Measurement: gene expression by L1000 assay

4,4'-ddt 20.1 um perturbation at 24 h in HEPG2 (Carcinogenome)

Increased expression (67):
- LCN2 (lipocalin 2)
- MCM3 (minichromosome maintenance complex component 3)
- KIT (KIT proto-oncogene, receptor tyrosine kinase)
- PNKP (polynucleotide kinase 3'-phosphatase)
- SRC (SRC proto-oncogene, non-receptor tyrosine kinase)
- MAPKAPK5 (MAPK activated protein kinase 5)
- CSK (C-terminal Src kinase)
- SLC37A4 (solute carrier family 37 member 4)
- RPP38 (ribonuclease P/MRP subunit p38)
- SATB1 (SATB homeobox 1)
- LSR (lipolysis stimulated lipoprotein receptor)
- UBE2L6 (ubiquitin conjugating enzyme E2 L6)
- P4HTM (prolyl 4-hydroxylase, transmembrane)
- SLC75A1 (solute carrier family 75 member 1)
- WDR7 (WD repeat domain 7)
- PRKCH (protein kinase C eta)
- TIMP2 (TIMP metallopeptidase inhibitor 2)
- NFKBIE (NFKB inhibitor epsilon)
- MYLK (myosin light chain kinase)
- GFOD1 (Gfo/Idh/MocA-like oxidoreductase domain containing 1)
- SLC35A3 (solute carrier family 35 member A3)
- RAB21 (RAB21, member RAS oncogene family)
- PHKA1 (phosphorylase kinase regulatory subunit alpha 1)
- MICALL1 (MICAL like 1)
- MINDY1 (MINDY lysine 48 deubiquitinase 1)
- DDX42 (DEAD-box helicase 42)
- CASP2 (caspase 2)
- RRS1 (regulator of ribosome synthesis 1)
- BACE2 (beta-secretase 2)
- NOSIP (nitric oxide synthase interacting protein)
- CXCL2 (C-X-C motif chemokine ligand 2)
- TEX10 (testis expressed 10)
- ABHD6 (abhydrolase domain containing 6, acylglycerol lipase)
- GNAI1 (G protein subunit alpha i1)
- VPS28 (VPS28 subunit of ESCRT-I)
- SHB (SH2 domain containing adaptor protein B)
- MN1 (MN1 proto-oncogene, transcriptional regulator)
- MTERF3 (mitochondrial transcription termination factor 3)
- VAV3 (vav guanine nucleotide exchange factor 3)
- PTK2 (protein tyrosine kinase 2)
- MAP7 (microtubule associated protein 7)
- HSPA8 (heat shock protein family A (Hsp70) member 8)
- RAB4A (RAB4A, member RAS oncogene family)
- CBR3 (carbonyl reductase 3)
- AXIN1 (axin 1)
- DNMT3A (DNA methyltransferase 3 alpha)
- HEBP1 (heme binding protein 1)
- CHMP6 (charged multivesicular body protein 6)
- ASB7 (ankyrin repeat and SOCS box containing 7)
- RRAGA (Ras related GTP binding A)
- VPS11 (VPS11 core subunit of CORVET and HOPS complexes)
- COPS7A (COP9 signalosome subunit 7A)
- NNT (nicotinamide nucleotide transhydrogenase)
- TP53BP1 (tumor protein p53 binding protein 1)
- HMOX1 (heme oxygenase 1)
- SUPT6H (SPT6 homolog, histone chaperone and transcription elongation factor)
- MAPKAPK2 (MAPK activated protein kinase 2)
- ST18 (ST18 C2H2C-type zinc finger transcription factor)
- CDC45 (cell division cycle 45)
- ERCC4 (ERCC excision repair 4, endonuclease catalytic subunit)
- PAFAH1B2 (platelet activating factor acetylhydrolase 1b catalytic subunit 2)
- SIM2 (SIM bHLH transcription factor 2)
- MCUR1 (mitochondrial calcium uniporter regulator 1)
- HLA-DMA (major histocompatibility complex, class II, DM alpha)
- PRR15L (proline rich 15 like)
- CREG1 (cellular repressor of E1A stimulated genes 1)
- NFIL3 (nuclear factor, interleukin 3 regulated)

Decreased expression (52):
- PLEKHJ1 (pleckstrin homology domain containing J1)
- PPP2R5E (protein phosphatase 2 regulatory subunit B'epsilon)
- HMGCS1 (3-hydroxy-3-methylglutaryl-CoA synthase 1)
- ZMIZ1 (zinc finger MIZ-type containing 1)
- NUP85 (nucleoporin 85)
- IDH1 (isocitrate dehydrogenase (NADP(+)) 1)
- ISOC1 (isochorismatase domain containing 1)
- CCNB2 (cyclin B2)
- TLR4 (toll like receptor 4)
- SLC35A1 (solute carrier family 35 member A1)
- MRPS16 (mitochondrial ribosomal protein S16)
- ANKRD10 (ankyrin repeat domain 10)
- DDX3Y (DEAD-box helicase 3 Y-linked)
- HAT1 (histone acetyltransferase 1)
- TSEN2 (tRNA splicing endonuclease subunit 2)
- PSMB10 (proteasome 20S subunit beta 10)
- PUF60 (poly(U) binding splicing factor 60)
- SCAND1 (SCAN domain containing 1)
- TM9SF3 (transmembrane 9 superfamily member 3)
- FASTKD5 (FASTK mitochondrial RNA regulator 5)
- CRYZ (crystallin zeta)
- TCTN1 (tectonic family member 1)
- SLC25A13 (solute carrier family 25 member 13)
- PCNA (proliferating cell nuclear antigen)
- DDIT4 (DNA damage inducible transcript 4)
- CAB39 (calcium binding protein 39)
- CD320 (CD320 molecule)
- GTPBP8 (GTP binding protein 8)
- CGRRF1 (cell growth regulator with ring finger domain 1)
- HMG20B (high mobility group 20B)
- PEG10 (paternally expressed 10)
- LDHD (lactate dehydrogenase D)
- WASHC4 (WASH complex subunit 4)
- GLOD4 (glyoxalase domain containing 4)
- LSM5 (LSM5 homolog, U6 small nuclear RNA and mRNA degradation associated)
- TCFL5 (transcription factor like 5)
- CASP7 (caspase 7)
- RFC2 (replication factor C subunit 2)
- TM9SF2 (transmembrane 9 superfamily member 2)
- IARS2 (isoleucyl-tRNA synthetase 2, mitochondrial)
- SMNDC1 (survival motor neuron domain containing 1)
- PTPRZ1 (protein tyrosine phosphatase receptor type Z1)
- PDZD2 (PDZ domain containing 2)
- TIMM9 (translocase of inner mitochondrial membrane 9)
- SLC2A6 (solute carrier family 2 member 6)
- SUPV3L1 (Suv3 like RNA helicase)
- NR2F6 (nuclear receptor subfamily 2 group F member 6)
- TIMM17B (translocase of inner mitochondrial membrane 17B)
- SCRIB (scribble planar cell polarity protein)
- ATP6V0B (ATPase H+ transporting V0 subunit b)
- UBE2C (ubiquitin conjugating enzyme E2 C)
- TNFRSF21 (TNF receptor superfamily member 21)
